Organism: Homo sapiens
Source: Enrichr library LINCS L1000 Chem Pert
Set type: genes differentially expressed after treatment with a drug or compound
Resource: https://clue.io/

Up-regulated or higher (114):
ABCA8, ACACB, ACTA2, ACTG2, ADCY1, ADGRF5, ADIPOQ, AGR2, AKAP9, AKT3, AMIGO2, ANKRD36B, APOD, ARMCX1, ASPN, ATP9A, BAZ2B, C14orf132, CALHM2, CAMKK2, CCNB2, CD40, CD99, CDC45, CDK19,
CDK5RAP3, CDKN1A, CEACAM6, CLEC2B, COL21A1, COL5A2, CTSK, CXADR, CYTH1, DEPP1, ECHDC2, EDN1, EDNRA, EFEMP1, F2R, FABP4, FAP, FLRT2, FOXN3, FOXO4, FRYL, GALC, GARRE1, GDI1, GPNMB,
GREM1, GSDMB, GSN, GULP1, HDAC6, HECA, HES1, HMGB3, HNMT, HOXA5, HSD17B11, IGL, INHBA, INSR, IRS1, IRS2, ITGB4, JAG1, JOSD1, JUP, KLHDC2, LDB2, LGALS8, LMO2, LOC100272216,
MFAP2, MMP11, MPDZ, NOX4, NPIPA1, NUAK1, NVL, OGT, PBX1, PLN, PLSCR4, PLXND1, POSTN, PSD3, RAB13, RGS5, SERPINF1, SGK1, SLC24A3, SLC25A6, SLC35E2B, SLC38A2, SNCA, SOX4, SPSB3,
STON1, SULF1, SYNE2, TBC1D2B, TCEA2, TFF1, TFPI, THBS4, TMSB15A, TRIM2, WDR19, XIST, YPEL1, ZFPM2

Down-regulated or lower (115):
FABP7, CCL2, PSPH, CXCL1, WFDC2, IGFBP4, STC2, GSTM3, SCD, GLDC, KRT23, KRT5, RCAN1, P4HA1, AMMECR1, DBI, KRT10, RRBP1, SLC2A6, AUTS2, KAZN, LAPTM4B, CLU, SRPRB, GALNT2,
NPR3, EGLN1, HK2, UCHL3, ADGRG1, DHCR24, RRAGD, KCNJ16, CD24, KRT14, PAX8, LMNA, NFKBIA, AOC1, PLOD2, CXCL8, LRRC59, TNFAIP3, NTRK2, PGK1, AK4, FAH, HK1, IL6ST, UXS1,
FOLR1, ABAT, SORD, TNFAIP2, PPIF, PGM1, SCARB1, LOC100505650, NRCAM, NRG1, PNP, MAP7, SERPINE2, PRPS1, INSIG1, SCGB1D2, TOMM34, FOSL1, PUF60, YARS1, PDIA3, MSMO1, MAL, BNIP3, CYB5A,
PTX3, AURKA, COL9A3, SCGB2A1, SLC16A3, SCGB2A2, GPC3, ODC1, FAM162A, TRIM29, PHLDA2, TRAPPC3, LOX, CXCL14, DHCR7, HMGCS1, S100A2, PSAT1, ICAM1, DNAJB1, HSPA5, ATP6V0E2, DLEU1, ADM, CTSZ,
TNC, FKBP14, PI3, SNX11, P4HA2, TTC39A, PEA15, PEG10, CA12, RRS1, ENO1, DDIT4, CCDC86, ANPEP, IGFBP3

Gene list: LJP005 HA1E 24H-GSK-1059615-1.11
